Gene list: Total Uterus E8 Pregnancy GSE123463 1
Species: Mus musculus
Database: Enrichr library RNAseq Automatic GEO Signatures Mouse
Study: GSE123463
Set type: genes differentially expressed between conditions of a GEO RNA-seq study

Up-regulated or higher (250):
Lmo4, Clec4a2, Ffar2, H2-Q4, Gm6473, Igtp, Trac, Lck, Cxcl9, Gpr171, Cd4, Eif4e3, Lpxn, H2-DMb1, Cyp4f18, Vcam1, Gm5431, Oas2, Gm15821, Nmi, Or2v1, Ifi27l2a, AC125149.3, Tnfrsf14, Lat,
Bcl11b, H2-T10, Cd3e, Adamts16, Gm43302, Plekha4, Ccr1, Efna1, Sla, Mpeg1, Nlrc5, Epsti1, C4b, Lilrb4b, Cybb, Psmb9, Zfp683, Ms4a4b, Pld4, Fam110d, Gbp2b, Aif1, Itgae, Arrb2, H2-Q5,
Ifi47, Rab44, Gpr55, Ccl6, C1qc, Gimap3, Grap2, Nupr1, Apol7e, Cd72, Evi2, Gm16487, Gpr33, H2-Aa, Nlrp1b, Gbp9, Vmn1r65, Themis2, Il33, Cd74, C1qb, Cd226, Sp140l2, Zfp810, Iigp1,
Gna15, Gm12185, Cfap206, Gm12188, Tlr11, Trim12a, Gbp6, Slc15a3, Unc93b1, Vwa5a, Gbp4, Sp110, Thbs1, Ccl7, Siglecf, BC023105, Plgrkt, Apol10b, Gm9574, Aldh1a2, Tgtp1, Oas1b, Ccl12, Lcp2, Apod,
Camk2b, Clec12a, Ccl8, Ifi204, Cd8a, Ccrl2, Cxcr3, Erap1, Hk3, H2-DMa, Nwd2, Tgm5, 9830107B12RIK, Gbp7, Rnf122, Gbp10, Ms4a6c, Spi1, Gvin4, Slfn8, Ctsc, Serpinb1a, Amigo2, Gm4841, Abcg3,
Cd200, Parp9, Gimap7, Irf1, Ccl3, Gbp11, Sp100, Tnfsf10, C1qa, Ms4a6b, Mndal, Mdk, Gbp2, Bcl2a1b, Gvin-ps3, Tgtp2, Bcl2a1a, Ngp, Cxcl16, Apol7a, Slc11a1, Mov10, Syt4, Stat4, Phf11d,
H2-Ab1, Eya4, Ctss, Apol10a, Itgax, Retnlg, Sp140, Ly9, Gm19684, S100a9, Clec5a, Cd2, Irag2, Lair1, Irgm2, Ifitm3, Uba7, Plscr2, Bst2, Tbxas1, Gbp8, Tlr13, Irf7, AB124611, Pml,
Arhgap15, Cd300lf, Themis, Klra4, Bmp7, Slc40a1, Clec4a1, Hfe, C6, Septin1, Xcr1, Dtx3l, Gbp5, Ltb, Ifi203, Cd86, Phf11b, Casp7, Tbx21, Mgst1, Il18r1, Ncf1, Irgm1, Ccl5, H2-Q10,
Phf11, Tigit, Avpr2, Ccl2, Tmem132b, Lmo2, Ciita, H2-Eb1, Parp11, Hck, Irf5, Gimap4, Gvin5, Pilra, Gm12961, H2-Q6, Pglyrp2, H2-K1, Gm12250, Cd8b1, Acr, Carinh, B2m, Gbp3, Psme1,
Cd180, Rasal3, Cd3g, Cd5, Fgd2, Gm5970, Ubd, Igflr1, Cxcr6, Ifng, Ly86, Rab19, Alox15, Gm17334, Iigp1c, Gvin1, Tap1, Tmem229b, Ntm, Phf11a, H2-Q7, Kbtbd11, Fas, Sv2c, Gimap6

Down-regulated or lower (250):
Dppa2, Plekha3, Ace, Gucy1a1, Fam20c, Fgfr4, Agfg2, Pax5, Rbm19, Neurl1b, Papln, Imp4, Lrrc58, Frmpd1, Ly6k, Ccdc141, Tubb6, Slc2a5, Cd109, Spon1, Or5b94, E2f6, Nkapl, Rrp12, Acadsb,
Nrarp, Slc35f1, Mid2, Il4ra, Padi1, Bag2, Zhx3, Pxdn, Alg3, Tmem50b, Il17rb, Gm5891, Svopl, Psme3, Cebpa, Slc60a2-ps2, Eml4, Hmgcr, Pura, Gnl3l, Ces2e, Trak1, Lrrc27, Fbxo40, Fign,
Zfhx4, Amd2, Sprtn, Dmrt2, Dbndd2, Cd19, Chst11, Rbpms2, Nsdhl, Abca2, Esrrg, Prelp, Lrp8, Slc46a2, Klhl40, Lrfn4, AF529169, Trnp1, Slc35a3, Tgfbr2, Usp31, Pnma2, Nefl, Ighd, Hipk3,
Tnnt2, Fam91a1, Vipr1, Gphr, Sorbs1, Slc16a10, Tbx4, Nt5dc3, Eif1ax, Pex1, Kcna6, Hsd17b12, Gli3, Galnt18, Gm7785, Pcdh17, Crispld2, Qprt, Pou6f2, Cd34, Chdh, Jhy, Gap43, Mob1b, Tiparp,
Tspan2, Stard8, Ampd2, Gpd1, Bysl, Fam24a, Cyp51, H6pd, Cntfr, Tmem245, Pinlyp, Ust, L1cam, Slc38a5, Dnai1, Pabpc4, Spata31f1b, Slc66a3, Pea15a, Foxs1, Gatad1, Cfap157, Thap2, Tgfbr3, Gm3222,
Prdm16, Otub2, Pank1, Entpd5, Sec24a, Btnl9, Ogfod1, Clec11a, Folh1, Polr3g, Spsb4, Wscd1, Atp1a1, Pim3, Spata31f1d, Gabrr2, C7, Dhx32, Rdx, Myb, Tmtc1, Ism1, Ddx19b, Fndc3b, Aldh1a7,
Psd3, Krt36, Frmd4a, Dll4, Gm42642, Aph1b, Slc25a12, Jag2, Rmnd5b, Nrn1l, Ago2, Farsb, Kbtbd8, Ambp, Fyb2, Otud6b, Stum, Arl2bp, Atp8a1, Trim37, Nrg2, Rsu1, Taf4b, Pitrm1, Dpy19l4,
Tacc1, Bpnt1, Gm43058, Mlec, Slc19a1, Tnfrsf10b, Slc6a13, Igsf23, Hspb7, Wdfy2, Myo1c, Atp6v0a1, Chml, Slc47a2, Erlin1, Fam24b, Gzmb, Pla2r1, Trpc4, Cdh13, Fhip1a, Fads1, Nsun3, Gm12218, Nmnat2,
Naf1, Amd1, Rps6kl1, Map2k6, Helz, Sirpd, Slc47a1, Celsr1, Fitm2, Elac2, Hsd11b2, Lims2, Smoc1, Srms, Gm10662, Gcnt2, Bag4, Abcb1b, Prmt2ip, Lrrc75b, Pcgf3, Slc6a2, Tprg1, Mblac2, Hmx2,
Mc4r, Cat, Larp4, Rnft1, L3mbtl4, Sox15, Plac9, Tmem65, Rp1, Sigmar1, Sco2, Trbj1-4, Atp2c2, Hmgcs1, Lrrc3, Zbed4, Slc35e1, Idi1, Eci3, Slc44a1, Dip2b, Fmn1, Nomo1, Alg9, Rps2-ps6
